Organism: Homo sapiens
Source: Enrichr library HDSigDB Human 2021
Set type: gene signatures collected for Huntington's disease research
Resource: https://www.hdinhd.org/

Genes (125):
- MREG (melanoregulin)
- KLF7 (KLF transcription factor 7)
- SCUBE2 (signal peptide, CUB domain and EGF like domain containing 2)
- ZMIZ2 (zinc finger MIZ-type containing 2)
- ARHGEF19 (Rho guanine nucleotide exchange factor 19)
- MYBPC2 (myosin binding protein C2)
- GTPBP2 (GTP binding protein 2)
- SMTN (smoothelin)
- ADAM19 (ADAM metallopeptidase domain 19)
- TPP2 (tripeptidyl peptidase 2)
- RPL23 (ribosomal protein L23)
- HCN2 (hyperpolarization activated cyclic nucleotide gated potassium and sodium channel 2)
- PABPC4 (poly(A) binding protein cytoplasmic 4)
- NFIX (nuclear factor I X)
- OTOP1 (otopetrin 1)
- CNKSR3 (CNKSR family member 3)
- LTO1 (LTO1 maturation factor of ABCE1)
- CEP85 (centrosomal protein 85)
- OPLAH (5-oxoprolinase, ATP-hydrolysing)
- FXN (frataxin)
- SPTBN1 (spectrin beta, non-erythrocytic 1)
- PXMP2 (peroxisomal membrane protein 2)
- MIF4GD (MIF4G domain containing)
- NOMO1 (NODAL modulator 1)
- DENND2B (DENN domain containing 2B)
- NACC2 (NACC family member 2)
- THA1P (threonine aldolase 1, pseudogene)
- LRP11 (LDL receptor related protein 11)
- GHR (growth hormone receptor)
- CDC14C (cell division cycle 14C)
- PEX6 (peroxisomal biogenesis factor 6)
- CDS1 (CDP-diacylglycerol synthase 1)
- NOTCH4 (notch receptor 4)
- MLXIPL (MLX interacting protein like)
- SLC17A7 (solute carrier family 17 member 7)
- MAPK14 (mitogen-activated protein kinase 14)
- TRPC4AP (transient receptor potential cation channel subfamily C member 4 associated protein)
- ALDH4A1 (aldehyde dehydrogenase 4 family member A1)
- GUCD1 (guanylyl cyclase domain containing 1)
- MKKS (MKKS centrosomal shuttling protein)
- CAMK2B (calcium/calmodulin dependent protein kinase II beta)
- LIMS2 (LIM zinc finger domain containing 2)
- SRL (sarcalumenin)
- PCYT1A (phosphate cytidylyltransferase 1A, choline)
- P4HA1 (prolyl 4-hydroxylase subunit alpha 1)
- FAM234A (family with sequence similarity 234 member A)
- RARB (retinoic acid receptor beta)
- UBE3B (ubiquitin protein ligase E3B)
- AFMID (arylformamidase)
- CCND2 (cyclin D2)
- FAM76A (family with sequence similarity 76 member A)
- ABRA (actin binding Rho activating protein)
- SAMD4A (sterile alpha motif domain containing 4A)
- TBC1D10C (TBC1 domain family member 10C)
- SORT1 (sortilin 1)
- DNAJB2 (DnaJ heat shock protein family (Hsp40) member B2)
- AQP1 (aquaporin 1 (Colton blood group))
- TNNT1 (troponin T1, slow skeletal type)
- SPTB (spectrin beta, erythrocytic)
- SYVN1 (synoviolin 1)
- CDKN1A (cyclin dependent kinase inhibitor 1A)
- CRYBA4 (crystallin beta A4)
- PSMA3 (proteasome 20S subunit alpha 3)
- DAG1 (dystroglycan 1)
- GCHFR (GTP cyclohydrolase I feedback regulator)
- SLC41A3 (solute carrier family 41 member 3)
- ACY3 (aminoacylase 3)
- FLT1 (fms related receptor tyrosine kinase 1)
- DPP8 (dipeptidyl peptidase 8)
- IGSF1 (immunoglobulin superfamily member 1)
- LYNX1 (Ly6/neurotoxin 1)
- DCT (dopachrome tautomerase)
- ENTPD4 (ectonucleoside triphosphate diphosphohydrolase 4)
- PGM5 (phosphoglucomutase 5)
- UBC (ubiquitin C)
- UBB (ubiquitin B)
- CRELD2 (CRELD disulfide isomerase 2)
- CAMTA2 (calmodulin binding transcription activator 2)
- KCNK3 (potassium two pore domain channel subfamily K member 3)
- KMT5A (lysine methyltransferase 5A)
- SRRM2 (serine/arginine repetitive matrix 2)
- NRBP2 (nuclear receptor binding protein 2)
- NFIL3 (nuclear factor, interleukin 3 regulated)
- LYNX1-SLURP2 (LYNX1-SLURP2 readthrough)
- ULK2 (unc-51 like autophagy activating kinase 2)
- GNB3 (G protein subunit beta 3)
- SCN4B (sodium voltage-gated channel beta subunit 4)
- UBAP2L (ubiquitin associated protein 2 like)
- WIF1 (Wnt inhibitory factor 1)
- LDHD (lactate dehydrogenase D)
- SLC24A3 (solute carrier family 24 member 3)
- AKAP8L (A-kinase anchoring protein 8 like)
- ATXN2 (ataxin 2)
- HSPA1A (heat shock protein family A (Hsp70) member 1A)
- NOMO3 (NODAL modulator 3)
- ADSS1 (adenylosuccinate synthase 1)
- HSPA1B (heat shock protein family A (Hsp70) member 1B)
- PFKL (phosphofructokinase, liver type)
- NOMO2 (NODAL modulator 2)
- CDC14B (cell division cycle 14B)
- BBLN (bublin coiled coil protein)
- DCAKD (dephospho-CoA kinase domain containing)
- ACSS2 (acyl-CoA synthetase short chain family member 2)
- SLC25A38 (solute carrier family 25 member 38)
- FBXL22 (F-box and leucine rich repeat protein 22)
- YBX2 (Y-box binding protein 2)
- KCNIP2 (potassium voltage-gated channel interacting protein 2)
- ATPAF2 (ATP synthase mitochondrial F1 complex assembly factor 2)
- DNAJA4 (DnaJ heat shock protein family (Hsp40) member A4)
- ART5 (ADP-ribosyltransferase 5)
- CTNNAL1 (catenin alpha like 1)
- CYCS (cytochrome c, somatic)
- XBP1 (X-box binding protein 1)
- STIP1 (stress induced phosphoprotein 1)
- FLVCR2 (FLVCR choline and putative heme transporter 2)
- MYBPC3 (myosin binding protein C3)
- AKAP7 (A-kinase anchoring protein 7)
- LMTK2 (lemur tail kinase 2)
- PTPRS (protein tyrosine phosphatase receptor type S)
- MCF2L (MCF.2 cell line derived transforming sequence like)
- BAG3 (BAG cochaperone 3)
- RHOBTB2 (Rho related BTB domain containing 2)
- ANO10 (anoctamin 10)
- DPY30 (dpy-30 histone methyltransferase complex regulatory subunit)
- COG6 (component of oligomeric golgi complex 6)

Gene list: Down-regulated Genes In The Heart Of Dox Treated FRDAkd Mice After 4 Wk Rescue GSE98790
Study: GSE98790
